Gene list: mefloquine-1364
Species: Homo sapiens
Database: Harmonizome dataset CMAP Signatures of Differentially Expressed Genes for Small Molecules
Set type: small molecule perturbation
Association: gene-small molecule associations by differential expression of gene following small molecule perturbation
Measurement: gene expression by microarray

Increased expression (99):
- ABCA1 (ATP binding cassette subfamily A member 1)
- ANKRD12 (ankyrin repeat domain 12)
- ARHGAP35 (Rho GTPase activating protein 35)
- ARHGEF12 (Rho guanine nucleotide exchange factor 12)
- ARMCX3 (armadillo repeat containing X-linked 3)
- ASAH1 (N-acylsphingosine amidohydrolase 1)
- ASMTL (acetylserotonin O-methyltransferase like)
- ATP2B1 (ATPase plasma membrane Ca2+ transporting 1)
- ATP2C1 (ATPase secretory pathway Ca2+ transporting 1)
- BCL7C (BAF chromatin remodeling complex subunit BCL7C)
- BHLHE41 (basic helix-loop-helix family member e41)
- BMI1 (BMI1 proto-oncogene, polycomb ring finger)
- CCL4 (C-C motif chemokine ligand 4)
- CCNA1 (cyclin A1)
- CD83 (CD83 molecule)
- CDKN2C (cyclin dependent kinase inhibitor 2C)
- CERT1 (ceramide transporter 1)
- CFLAR (CASP8 and FADD like apoptosis regulator)
- CLIP1 (CAP-Gly domain containing linker protein 1)
- CXCL10 (C-X-C motif chemokine ligand 10)
- DENND2D (DENN domain containing 2D)
- ENPP2 (ectonucleotide pyrophosphatase/phosphodiesterase 2)
- EPOR (erythropoietin receptor)
- FAF2 (Fas associated factor family member 2)
- FTH1 (ferritin heavy chain 1)
- FTH1P5 (ferritin heavy chain 1 pseudogene 5)
- GCLM (glutamate-cysteine ligase modifier subunit)
- GPNMB (glycoprotein nmb)
- HGF (hepatocyte growth factor)
- HTATIP2 (HIV-1 Tat interactive protein 2)
- IFI16 (interferon gamma inducible protein 16)
- IFI6 (interferon alpha inducible protein 6)
- IFIT1 (interferon induced protein with tetratricopeptide repeats 1)
- IFIT2 (interferon induced protein with tetratricopeptide repeats 2)
- IFIT3 (interferon induced protein with tetratricopeptide repeats 3)
- IGKC (immunoglobulin kappa constant)
- IL1RAP (interleukin 1 receptor accessory protein)
- IRF9 (interferon regulatory factor 9)
- ISG15 (ISG15 ubiquitin like modifier)
- KLF2 (KLF transcription factor 2)
- KRIT1 (KRIT1 ankyrin repeat containing)
- KTN1 (kinectin 1)
- LGALS3 (galectin 3)
- LOC202181
- LSM5 (LSM5 homolog, U6 small nuclear RNA and mRNA degradation associated)
- LYSET (lysosomal enzyme trafficking factor)
- MAFG (MAF bZIP transcription factor G)
- MAST2 (microtubule associated serine/threonine kinase 2)
- ME1 (malic enzyme 1)
- MED13L (mediator complex subunit 13L)
- METTL5 (methyltransferase 5, N6-adenosine)
- MT1E (metallothionein 1E)
- MT1F (metallothionein 1F)
- MT1G (metallothionein 1G)
- MT1H (metallothionein 1H)
- MT1HL1 (metallothionein 1H like 1)
- MT1X (metallothionein 1X)
- MT2A (metallothionein 2A)
- MX1 (MX dynamin like GTPase 1)
- NDE1 (nudE neurodevelopment protein 1)
- NFAT5 (nuclear factor of activated T cells 5)
- NUP160 (nucleoporin 160)
- OTULINL (OTU deubiquitinase with linear linkage specificity like)
- PALS2 (protein associated with LIN7 2, MAGUK p55 family member)
- PIDD1 (p53-induced death domain protein 1)
- PLCD1 (phospholipase C delta 1)
- POR (cytochrome p450 oxidoreductase)
- PPM1B (protein phosphatase, Mg2+/Mn2+ dependent 1B)
- PTGER4 (prostaglandin E receptor 4)
- RAB4B (RAB4B, member RAS oncogene family)
- RABGGTB (Rab geranylgeranyltransferase subunit beta)
- RECQL4 (RecQ like helicase 4)
- RET (ret proto-oncogene)
- RHOBTB3 (Rho related BTB domain containing 3)
- RPS14P3 (ribosomal protein S14 pseudogene 3)
- RPS2 (ribosomal protein S2)
- SEC24D (SEC24 homolog D, COPII component)
- SGK1 (serum/glucocorticoid regulated kinase 1)
- SHFL (shiftless antiviral inhibitor of ribosomal frameshifting)
- SLC25A44 (solute carrier family 25 member 44)
- SLC31A1 (solute carrier family 31 member 1)
- SMG5 (SMG5 nonsense mediated mRNA decay factor)
- SPP1 (secreted phosphoprotein 1)
- SQSTM1 (sequestosome 1)
- SRI (sorcin)
- STAT1 (signal transducer and activator of transcription 1)
- TINF2 (TERF1 interacting nuclear factor 2)
- TMEM127 (transmembrane protein 127)
- TMEM267 (transmembrane protein 267)
- TMT1A (thiol methyltransferase 1A)
- TPT1 (tumor protein, translationally-controlled 1)
- TSC22D2 (TSC22 domain family member 2)
- VAC14 (VAC14 component of PIKFYVE complex)
- WASHC3 (WASH complex subunit 3)
- XYLT1 (xylosyltransferase 1)
- ZEB2 (zinc finger E-box binding homeobox 2)
- ZKSCAN4 (zinc finger with KRAB and SCAN domains 4)
- ZNF79 (zinc finger protein 79)
- ZSWIM8 (zinc finger SWIM-type containing 8)

Decreased expression (99):
- PLCXD1 (phosphatidylinositol specific phospholipase C X domain containing 1)
- TESC (tescalcin)
- RNASE2 (ribonuclease A family member 2)
- CTDP1 (CTD phosphatase 1)
- CATSPERZ (catsper channel auxiliary subunit zeta)
- PDXDC1 (pyridoxal dependent decarboxylase domain containing 1)
- GDF9 (growth differentiation factor 9)
- SUV39H1 (SUV39H1 histone lysine methyltransferase)
- NECAB3 (N-terminal EF-hand calcium binding protein 3)
- CPA2 (carboxypeptidase A2)
- LRP3 (LDL receptor related protein 3)
- MCTP1 (multiple C2 and transmembrane domain containing 1)
- CD38 (CD38 molecule)
- S100A9 (S100 calcium binding protein A9)
- ASCC1 (activating signal cointegrator 1 complex subunit 1)
- TERT (telomerase reverse transcriptase)
- KIF3B (kinesin family member 3B)
- THBS4 (thrombospondin 4)
- TSPAN32 (tetraspanin 32)
- ZSCAN9 (zinc finger and SCAN domain containing 9)
- TBL3 (transducin beta like 3)
- XRCC2 (X-ray repair cross complementing 2)
- PRG2 (proteoglycan 2, pro eosinophil major basic protein)
- MPDU1 (mannose-P-dolichol utilization defect 1)
- GALNT6 (polypeptide N-acetylgalactosaminyltransferase 6)
- DFFA (DNA fragmentation factor subunit alpha)
- STRA13
- MAGEF1 (MAGE family member F1)
- WDR19 (WD repeat domain 19)
- PTPRCAP (protein tyrosine phosphatase receptor type C associated protein)
- NXPH3 (neurexophilin 3)
- ADM (adrenomedullin)
- PLAC8 (placenta associated 8)
- BTNL3 (butyrophilin like 3)
- POLR1HASP (POLR1H antisense, pseudogene)
- PAFAH1B3 (platelet activating factor acetylhydrolase 1b catalytic subunit 3)
- KCNS1 (potassium voltage-gated channel modifier subfamily S member 1)
- NSD1 (nuclear receptor binding SET domain protein 1)
- IL4R (interleukin 4 receptor)
- PPM1G (protein phosphatase, Mg2+/Mn2+ dependent 1G)
- CALCOCO1 (calcium binding and coiled-coil domain 1)
- MTMR11 (myotubularin related protein 11)
- CTDNEP1 (CTD nuclear envelope phosphatase 1)
- MTREX (Mtr4 exosome RNA helicase)
- IL2RB (interleukin 2 receptor subunit beta)
- MON1B (MON1 vesicular trafficking associated B)
- ASB13 (ankyrin repeat and SOCS box containing 13)
- MCM10 (minichromosome maintenance 10 replication initiation factor)
- IL1B (interleukin 1 beta)
- STAC (SH3 and cysteine rich domain)
- DIP2A (DIP2 acetate--CoA ligase A)
- PPP6R3 (protein phosphatase 6 regulatory subunit 3)
- SLC10A1 (solute carrier family 10 member 1)
- ADAM15 (ADAM metallopeptidase domain 15)
- TRMT2B (tRNA methyltransferase 2B)
- STEAP3 (STEAP3 metalloreductase)
- NUBP2 (NUBP iron-sulfur cluster assembly factor 2, cytosolic)
- PDLIM2 (PDZ and LIM domain 2)
- ERCC3 (ERCC excision repair 3, TFIIH core complex helicase subunit)
- SNTA1 (syntrophin alpha 1)
- PCDHGB5 (protocadherin gamma subfamily B, 5)
- MMP9 (matrix metallopeptidase 9)
- ATG9A (autophagy related 9A)
- DNAJB6 (DnaJ heat shock protein family (Hsp40) member B6)
- IRF2BP1 (interferon regulatory factor 2 binding protein 1)
- UBE2NL (ubiquitin conjugating enzyme E2 N like (gene/pseudogene))
- SIRT6 (sirtuin 6)
- INTS9 (integrator complex subunit 9)
- COMMD10 (COMM domain containing 10)
- NDRG1 (N-myc downstream regulated 1)
- GTF2E1 (general transcription factor IIE subunit 1)
- GRM6 (glutamate metabotropic receptor 6)
- NFE2 (nuclear factor, erythroid 2)
- RBMS3 (RNA binding motif single stranded interacting protein 3)
- GLB1L2 (galactosidase beta 1 like 2)
- GAA (alpha glucosidase)
- SCAMP5 (secretory carrier membrane protein 5)
- ILK (integrin linked kinase)
- STARD8 (StAR related lipid transfer domain containing 8)
- DOK2 (docking protein 2)
- DPF3 (double PHD fingers 3)
- XKR8 (XK related 8)
- PSTPIP1 (proline-serine-threonine phosphatase interacting protein 1)
- COX6A2 (cytochrome c oxidase subunit 6A2)
- BAP1 (BRCA1 associated deubiquitinase 1)
- SLC25A22 (solute carrier family 25 member 22)
- OVGP1 (oviductal glycoprotein 1)
- PES1 (pescadillo ribosomal biogenesis factor 1)
- WT1-AS (WT1 antisense RNA)
- TNFRSF1B (TNF receptor superfamily member 1B)
- LSP1 (lymphocyte specific protein 1)
- PADI1 (peptidyl arginine deiminase 1)
- ACIN1 (apoptotic chromatin condensation inducer 1)
- TXLNA (taxilin alpha)
- MS4A6A (membrane spanning 4-domains A6A)
- ARHGAP10 (Rho GTPase activating protein 10)
- CLTCL1 (clathrin heavy chain like 1)
- MFSD11 (major facilitator superfamily domain containing 11)
- A1CF (APOBEC1 complementation factor)
